Organism: Homo sapiens
Source: Enrichr library LINCS L1000 Chem Pert
Set type: genes differentially expressed after treatment with a drug or compound
Resource: https://clue.io/

Up-regulated or higher (108):
AGER, ANK1, AOX1, APEH, ARID4B, ASPN, ATP1B1, BAG3, BNIP3, BTBD8, CAD, CCND2, CDH3, CDK8, CEP76, CPD, CPOX, CTTN, DNM1L, DPF2, ETS1, GABBR2, GAPDH, H2BC8, HMOX1,
HSPG2, HUNK, HUS1, IDS, IFNAR1, IGF1R, IGHMBP2, IL16, INE1, INHBE, INO80B, IPO9, IQSEC3, IREB2, IRF1, ITPR1, KATNA1, KCNJ12, KDM4A, KERA, KIAA0509, KLHL26, LGR4, MOG, MPP3,
MTF2, NPAS2, NPM1, NR0B1, NR3C1, NR4A2, NRIP3, NRXN2, OASL, OSBPL7, PATJ, PCNA, PDE4DIP, PDGFRL, PID1, PLEKHH3, PPP6R1, PRPF18, PSG3, PSMD10, PTMA, RB1, RBKS, REEP4, RPAIN,
SIGLEC8, SNX11, SPICE1, ST8SIA2, SYNRG, TADA3, TAF6, TAPBPL, TBC1D1, TIMP3, TJAP1, TULP2, UBR7, WASHC3, WDR7, WFDC8, WSB1, WWOX, YME1L1, ZBTB24, ZNF783, ZNF787, ZNF79, ZNHIT2, ZNHIT3,
ZNHIT6, ZNRF4, ZP2, ZRSR2, ZSCAN12, ZSCAN16, ZYX, ZZEF1

Down-regulated or lower (50):
C6orf62, PVRIG, ERBB2, H2AC11, ESRRA, HCG4, PRB1, CGREF1, ADCY2, DVL3, BAX, BCLAF1, ATXN7L1, RAD54L2, DHRS12, GEMIN8, CSH1, HCG4B, AKAP1, PTGS1, PXN, EVA1B, PPP2R3C, CD47, DNAJC4,
DHDDS, ATP7A, CLDN7, ABCG1, PTGER4, BABAM2, DHRS2, EGFR, NALF2, COL8A1, DNPH1, RAB3GAP1, IKBKB, BRD4, HHEX, DSCR4, SIRT5, MYDGF, CD7, DPYD, ATF4, PSMC6, DAP, DIAPH2-AS1, COL6A1

Gene set: CPC003 HA1E 24H-p1075-10.0
